Resolution Polymerases Sensitivity 21 GSE83660 2
Homo sapiens, Enrichr library RNAseq Automatic GEO Signatures Human

Study: GSE83660
Set type: genes differentially expressed between conditions of a GEO RNA-seq study

Up-regulated or higher (250):
H2BC8, DCXR, CCDC17, TMEM265, FZD8, FAM222A, FBXO10, MCC, TUBB4B, TNFRSF10D, DNAAF6, NEU1, NFKBIZ, TIGD3, TNFSF9, MSANTD1, ZNF596, GADD45A, SMG1P4, HSPE1-MOB4, WNT9B, NOSIP, FZD7, RPL24P8, ARTN,
NPIPB9, VAMP1, SERTAD1, LFNG, TBC1D20, H4C14, TIPARP, PTPRS, PAQR8, EIF1, TUBB2A, H3-3B, RAPSN, ZKSCAN2, GAL3ST4, FAM43A, CDKN2D, SLC25A34, H2AC6, RPS9P1, TBC1D10A, KRCC1, ZNF92, SENP8, DUSP5,
CSH2, STK17A, KLF2, TNFRSF11A, SEMA6C, DYNLT1, RP11-298I3.5, RPL23AP87, FOSB, IRF7, KRTCAP3, JPT1, C18orf32, RP11-166B2.1, CRYGS, RIPK1, LYRM9, ZNF442, CFAP53, PEX5L, MASP2, IQCN, PLAC8L1, TOB1, C1QTNF3,
IFFO2, GNRH1, H2AC18, SGSM3, DLX2, ADGRV1, RP11-446E9.1, MT-CO1, TM7SF2, RAPGEFL1, CEL, CALM1, HID1, ZNF18, CTD-2132N18.3, ERRFI1, UNC13A, RABGGTB, RPL21P75, TXNIP, RPS20, ZNF425, EPHX2, GLI4, VASN,
ABCC2, FILIP1L, C1orf50, TPH1, PYY2, CCNYL1, RP11-159D12.5, SLC40A1, JHY, HEXIM1, UNC119, FAM53C, IL20RB, SNN, ZNF703, MBLAC1, KCTD21, YPEL1, CLK2, PNPLA2, H2BC19P, PLK2, AC019050.1, KLHL28, OAZ1,
UGCG, CHCHD7, UBAP1L, H2AJ, JUND, MSS51, GUSBP3, LYPD3, SNRPEP4, AC009950.1, TPH2, CLEC2D, ARL4D, ERICH2, WDR47, TK1, DPEP2, BBS1, C1orf162, BSCL2, CCS, CNTNAP3P2, AMIGO3, MAP3K14, AGAP12P,
BRD2, KLHL15, SLC16A12, CRY2, AP000687.1, CCNG1, GCNA, RHBDL1, CIRBP, ING1, HEXD, RAB28P5, CYP2D7, DNALI1, PPP1R15A, GRM2, VMO1, H2AX, ATP1B1, MXD1, ZNF280C, CARHSP1, PELI1, SERPINB9, NFIL3,
TSC22D2, ARHGAP31, FAM209B, PLEKHO2, IER5, SMG1P7, AMACR, ZNF547, FBXO33, GBP5, GAS2, PPP1R10, SAT1, TMEM191A, WHAMMP3, SOCS1, TUBB3, H2BC5, ZNF222, SGK1, KCND3, AC025335.1, EGR1, TNFRSF12A, BAMBI,
NPIPA7, MAFA, ULBP2, RNF103-CHMP3, IGIP, AC113404.1, FTH1, BTG1, RIN2, CTB-134H23.2, GTF2B, CHRNA10, KLRA1P, PDZD2, PAQR6, PHLDA1, FAM229A, LSMEM1, ELAC1, SMIM29, RND1, TREX1, AGGF1P10, HLA-F, NRTN,
NR1H3, DDIT3, CSRNP2, SESN2, TSPYL2, XKR7, POPDC2, H2BC21, RP11-108O10.8, HES6, PAIP1P1, CTSK, RNF19B, DHRS2, GSKIP, ZNF10, ADCY5, CTD-3105H18.14, HCG27, TRPC5OS, TRIM36, MED26, ANKRD23, ERP27, RGS2

Down-regulated or lower (250):
MLKL, ADAMTS1, POLR1B, AL513122.2, STC2, RHOU, MTPAP, RP11-134E15.2, KLHL31, LHFPL2, CH507-9B2.1, UTP15, NRROS, JADE1, RFXAP, PRDM8, OSM, AC012314.4, TRIB1, FUBP1, GBP3, CITED2, DDX21, PROB1, POLR3D,
SEMA4C, ITPRIPL2, CFAP97, PRMT6, BRIX1, RBM12, PPAN-P2RY11, POGK, AL031664.1, ZNF583, CAVIN2, GEMIN4, TNFSF14, LONRF3, SLC35G1, BEND3, MIEF1, GPR55, FOXO6, TSHZ1, BMP4, DYRK2, TRIM71, ADRA2A, PDE4D,
IKZF2, XPOT, SCGB3A2, JRK, PLD6, USP2, HOXD13, AP000769.1, E2F2, PM20D2, SLC22A23, PALM2AKAP2, NCR3LG1, PAWR, APOL6, C16orf54, ZNF484, RP11-140L24.4, CYTIP, FUT1, OTUD4, RP11-474G23.1, IL12A, ALG1L13P, RHOH,
AL109923.1, SLC22A5, STAMBPL1, NOG, TRPM6, SLITRK5, RANBP2, PRDM12, KLHL23, AC012314.3, ATG9B, PLAU, KCTD12, POU3F3, KANK1, SRSF8, INKA1, ZXDB, FJX1, IGDCC4, ARL11, METTL18, CCND1, MEX3A, UNCX,
MMACHC, RPSA2, AC007325.4, PCDHGB7, KCNK5, NME6, RGS17P1, ZBTB45P1, GATA2, FAM124B, FUT4, GAPT, GALNT3, TRPV3, PDE4B, RGS1, MYCN, OXCT2, CIPC, PYGO1, URB2, CYP26A1, RP11-848G14.5, ZBTB7B, INHBA,
GIMAP5, DYNAP, TBC1D12, LAX1, SHISA3, HOXA10, RP5-862P8.2, CACNA1C, KLF3, ARHGEF10, COA7, ZC3H12D, TENT5A, TBC1D3I, CEBPE, CARD6, RGS18, HOXA11, FOSL1, SIX4, TET1, B3GNT5, ZBTB4, CMPK2, XBP1,
CHML, AC012314.5, LA16C-306E5.2, SNTG2, IRX3, ZC3H12C, NR1D1, PPAN, AC105052.1, FAM78A, SPIN2B, ZNF271P, RP11-552F3.12, GABRG3, LSM11, FDXACB1, ZBTB24, MRPS30, CTD-2545G14.7, SIGLEC9, C3orf80, CTC-281F24.3, ZNF747, ZNF689, PHACTR1,
FFAR4, KLF9, ZFP36L2, TGIF1, TIGD5, MIDEAS, CD180, AMIGO1, RBMXL1, ARHGAP11A, MYB, ITPRIPL1, AEN, LINGO3, MYC, PAFAH2, ZNF37A, FOSL2, HES1, TCAM1P, P2RY13, DOK1, ZFP36L1, KBTBD6, BHLHE40,
GIMAP6, ZNF668, SMAD6, STBD1, CBX2, PRICKLE1, ADNP, ACVR2B, SMIM15, ZNF586, AMER1, UTP25, RRS1, FAM47E-STBD1, MSL1, SATB1, QTRT2, IRF2BP2, CD200, NAA15, OTX1, SPRY1, TAL1, ZAR1, PPRC1,
ZEB2, USP44, CASS4, TASL, TRMT5, GPR85, GPR84, LARP1, TOR4A, MYOZ3, ZNF639, AC012314.6, AC012314.1, AC012314.2, STYXL2, PPP1R3B, PTRH2, ZNF114, CTD-3074O7.11, GALNTL6, NR2F6, FAM110D, DTX3L, TASOR2, NEUROG3
